Organism: Homo sapiens
Source: CM4AI KOLF21J CRISPRi Gene Perturbation Atlas, Harmonizome

Up-regulated genes (247):
ABCA2, ABCA8, ACKR2, ACOT12, ACVRL1, ADA2, ADAM7, AJM1, AKAIN1, AKR7A3, ALG10B, ALOXE3, ALPG, ALS2CL, AMER2, ANGPTL8, ANKRD52, ANKS4B, ANXA13, AQP3, ASB15, ASB17, ASB4, ATOH1, ATR,
AUTS2, AVPR1A, AWAT1, BFSP2, BHLHA15, BHLHA9, BPI, BUB1, BUB1B, C10orf90, C1orf52, CAMKK1, CANX, CARD6, CCDC154, CCDC83, CCL15, CCL5, CCNO, CD22, CDH22, CFAP119, CFHR5, CHRNA1, CIITA,
CKAP2, CKS2, CLCA1, CLXN, CNTN6, COXFA4L3, CYBRD1, CYP1A1, DKK1, DLK2, DNASE1L2, DNMBP, DOCK11, DPYS, DRD2, DUSP26, EEF2KMT, EFEMP2, ENPP7, ERICH3, ETNPPL, EVPL, EXOC1L, EXT2, FBL,
FGF8, FOXG1, FOXL1, FOXO1, FRG2C, GABRR2, GFAP, GGA1, GLYATL3, GMEB1, GOLGA6A, GPR142, GPR149, GPT2, GRSF1, GSTT4, GUCY1A1, H2AC14, H2AZ2, H2BW2, HAPLN2, HBZ, HCRT, HES2, HMGCS2,
HTD2, IGFBP7, IGSF23, IL13RA2, IL31RA, IL34, IL40, IL6, IRF4, KCNE1, KCNH6, KIF18B, KIF24, KPNA1, KRT13, KRT72, KRT80, LAMP5, LCN1, LEPROTL1, LGALS2, LOC124906010, LOX, LOXL4, LPA,
LRCH3, LSAMP, LY6G5C, LY6L, LYN, MAGEB17, MAJIN, MAP3K5, MAS1, MEPE, METTL1, MICAL1, MLC1, MMP12, MROH2A, MRPL12, MSC, MTTP, MUC17, MUC22, MYEOV, MYL4, NANOGP8, NFE2, NPFFR1,
NPIPA9, NPTX1, NPY5R, NRAP, NRAS, OC90, ODF4, OPALIN, OR1B1, OR2A2, OR2T8, OR51M1, OR52N5, OR52P1, OR56A5, P2RY2, PAQR6, PCDHGB4, PDE6C, PGBDF, PHOX2A, PITX2, PIWIL4, PKD2L1, PKIA,
PKP1, PLEKHG4B, PNLIPRP2, PNMA8C, PPY, PRKACA, PRPH, PRSS54, PTGER2, PTGER3, PXDN, RBM14, REEP6, RFPL1, RGPD2, RGPD5, RGR, RGS21, RIPPLY2, RNASE6, RPGRIP1, RS1, RSAD2, S100A1, SAMD7,
SAMD9, SCEL, SCRT2, SFXN3, SHC4, SIRPB1, SLC17A8, SLC22A13, SLC25A28, SLC46A2, SLC6A12, SLCO1A2, SMPD1, SMPD3, SNX29, SPATA31G1, SPO11, SPTBN1, ST6GALNAC2, STX11, SUGP2, SYAP1, SYT5, TCP10L, TEAD1,
TEX11, THAP9, TLDC2, TMEM109, TMEM150C, TMEM95, TNFRSF9, TNFSF18, TPGS2, TRIM60, TRIML1, TRPC7, TTR, TUBA4B, TYRP1, VAV2, VIT, WDR33, WFDC10B, WFDC11, ZKSCAN2, ZNF804A

Silenced gene: MAGED4B
